Organism: Homo sapiens
Source: Harmonizome dataset Tahoe Therapeutics Tahoe 100M Perturbation Atlas
Set type: drug perturbation
Association: gene-drug perturbation associations by differential expression of gene following drug perturbation
Measurement: gene expression by RNA-seq

Increased expression (100):
ITGA2, SAMD4A, LAMC2, EXT1, MYH9, NPM1, EFNA5, DSPP, LMO7, LPP, FN1, HNRNPU, FBXO32, YWHAZ, HSPA8, LIMCH1, TRIO, PLEC, MACF1, AHNAK, GOLGB1, ZSWIM6, DSG2, ARHGAP5, TMSB4X,
CANX, STAT1, CTNND1, VCL, CLTC, LAMB3, ERBIN, DST, EEF1A1, CAB39, SPTBN1, MYO1E, FNIP1, AHNAK2, MYO5B, MAP1B, AKAP13, ATXN1, NR3C2, EIF3A, ERRFI1, MACC1, HDLBP, RPS2, NIPBL,
BZW1, KDM3A, DUSP10, MDM2, DYNC1H1, RAI14, SVIL, GBE1, NAV2, PATJ, RCOR1, INPP4B, ETV6, DTNA, SH3KBP1, ARHGAP20, PGBD5, VGLL3, CEP350, RPL4, ZC3HAV1, ARHGEF3, RPL14, CALM2, AGAP1,
DCBLD2, FBXO34, MICAL3, SMURF1, IQGAP1, TPM3, ELL2, HMGB2, PDLIM5, RBM47, ZBTB20, CSNK1A1, SPTAN1, AFF1, UBR5, TPM4, SH3RF1, ABL2, TMF1, AFF4, PALLD, ESYT2, TANC2, ABCA1, AP3B1

Decreased expression (100):
- GAPDH (glyceraldehyde-3-phosphate dehydrogenase)
- NDRG1 (N-myc downstream regulated 1)
- PABPC1 (poly(A) binding protein cytoplasmic 1)
- FTL (ferritin light chain)
- HMGA1 (high mobility group AT-hook 1)
- ZFP36L1 (ZFP36 like 1 zinc finger CCCH-type)
- TMSB10 (thymosin beta 10)
- S100A6 (S100 calcium binding protein A6)
- ERO1A (endoplasmic reticulum oxidoreductase 1 alpha)
- TSC22D2 (TSC22 domain family member 2)
- RBPJ (recombination signal binding protein for immunoglobulin kappa J region)
- NUCKS1 (nuclear casein kinase and cyclin dependent kinase substrate 1)
- HSP90AA1 (heat shock protein 90 alpha family class A member 1)
- GPRC5A (G protein-coupled receptor class C group 5 member A)
- RPL35A (ribosomal protein L35a)
- MT2A (metallothionein 2A)
- FOSL1 (FOS like 1, AP-1 transcription factor subunit)
- NFKBIA (NFKB inhibitor alpha)
- FAM162A (family with sequence similarity 162 member A)
- CCNL1 (cyclin L1)
- G0S2 (G0/G1 switch 2)
- TOP2A (DNA topoisomerase II alpha)
- IFI27 (interferon alpha inducible protein 27)
- LDHA (lactate dehydrogenase A)
- S100A10 (S100 calcium binding protein A10)
- CTNNB1 (catenin beta 1)
- RNF145 (ring finger protein 145)
- POTEF (POTE ankyrin domain family member F)
- ISG15 (ISG15 ubiquitin like modifier)
- PTMA (prothymosin alpha)
- CALM1 (calmodulin 1)
- ATP1B1 (ATPase Na+/K+ transporting subunit beta 1)
- IFITM3 (interferon induced transmembrane protein 3)
- RPS19 (ribosomal protein S19)
- RPS23 (ribosomal protein S23)
- RPLP0 (ribosomal protein lateral stalk subunit P0)
- AREG (amphiregulin)
- ADAM9 (ADAM metallopeptidase domain 9)
- PHLDA1 (pleckstrin homology like domain family A member 1)
- FXR1 (FMR1 autosomal homolog 1)
- PCBP2 (poly(rC) binding protein 2)
- UBA6 (ubiquitin like modifier activating enzyme 6)
- P4HB (prolyl 4-hydroxylase subunit beta)
- RPL8 (ribosomal protein L8)
- MAL2 (mal, T cell differentiation protein 2)
- MRPS6 (mitochondrial ribosomal protein S6)
- TNFRSF10D (TNF receptor superfamily member 10d)
- TMBIM6 (transmembrane BAX inhibitor motif containing 6)
- RYBP (RING1 and YY1 binding protein)
- CLDN4 (claudin 4)
- MXD1 (MAX dimerization protein 1)
- SEMA3B (semaphorin 3B)
- USP3 (ubiquitin specific peptidase 3)
- TFG (trafficking from ER to golgi regulator)
- VDAC1 (voltage dependent anion channel 1)
- QKI (QKI, KH domain containing RNA binding)
- CD46 (CD46 molecule)
- RPLP1 (ribosomal protein lateral stalk subunit P1)
- PFN1 (profilin 1)
- MSMO1 (methylsterol monooxygenase 1)
- PPDPF (pancreatic progenitor cell differentiation and proliferation factor)
- ZNF292 (zinc finger protein 292)
- UQCRB (ubiquinol-cytochrome c reductase binding protein)
- SMC4 (structural maintenance of chromosomes 4)
- DEK (DEK proto-oncogene)
- PLOD2 (procollagen-lysine,2-oxoglutarate 5-dioxygenase 2)
- RBM25 (RNA binding motif protein 25)
- CHMP2B (charged multivesicular body protein 2B)
- CCNI (cyclin I)
- HILPDA (hypoxia inducible lipid droplet associated)
- KMT2E (lysine methyltransferase 2E (inactive))
- IFITM1 (interferon induced transmembrane protein 1)
- TAPBP (TAP binding protein)
- TUBA1B (tubulin alpha 1b)
- SPINT2 (serine peptidase inhibitor, Kunitz type 2)
- UBE2D3 (ubiquitin conjugating enzyme E2 D3)
- RTN4 (reticulon 4)
- UGCG (UDP-glucose ceramide glucosyltransferase)
- FTH1 (ferritin heavy chain 1)
- MAP4K5 (mitogen-activated protein kinase kinase kinase kinase 5)
- NUP58 (nucleoporin 58)
- DSTN (destrin, actin depolymerizing factor)
- LY6E (lymphocyte antigen 6 family member E)
- PKM (pyruvate kinase M1/2)
- CD47 (CD47 molecule)
- RPS8 (ribosomal protein S8)
- RPS4X (ribosomal protein S4 X-linked)
- TPI1 (triosephosphate isomerase 1)
- PHLDA2 (pleckstrin homology like domain family A member 2)
- CD9 (CD9 molecule)
- S100A9 (S100 calcium binding protein A9)
- SEPTIN7 (septin 7)
- SLC25A37 (solute carrier family 25 member 37)
- SH3BGRL3 (SH3 domain binding glutamate rich protein like 3)
- COX7C (cytochrome c oxidase subunit 7C)
- RPL32 (ribosomal protein L32)
- FAM13A (family with sequence similarity 13 member A)
- DDIT4 (DNA damage inducible transcript 4)
- RICTOR (RPTOR independent companion of MTOR complex 2)
- RHOA (ras homolog family member A)

Set: L-Thyroxine (sodium salt pentahydrate)_NCI-H2347
L-Thyroxine (sodium salt pentahydrate) perturbation in NCI-H2347 cell line (Tahoe Therapeutics)
